Organism: Homo sapiens
Source: Harmonizome dataset Tahoe Therapeutics Tahoe 100M Perturbation Atlas
Set type: drug perturbation
Association: gene-drug perturbation associations by differential expression of gene following drug perturbation
Measurement: gene expression by RNA-seq

Increased expression (100):
MBNL2 HSP90B1 BTBD9 SCD SNTB1 HLA-B PPARGC1A GFPT1 PCCA SRRM2 UBR2 AHI1 RNF43 HSPA5 TRERF1 EIF1 PARP4 N4BP2L2 SREBF2 RHOBTB3 CANX P4HA1 MGAT5 OARD1 ZMYND8
P4HB RUNX1 TTC3 AOPEP ATXN1 DSCAM OGA SERINC5 PDIA3 TOP2A MPHOSPH8 FNIP1 NEBL RBM26 RPS6 AKAP9 RBCK1 ZC3H13 B2M NCOR1 MCTP2 CALR SFTPA2 PCK1 AFF1
HLA-A RERE RNF149 PRELID2 WSB1 LOC112694756 MLPH SBF2 HIVEP3 HBS1L ANKRD11 GOLGA4 BICRAL SMYD3 HDLBP SEL1L PTPRJ KANSL1 PTEN RNF145 CD46 CHD6 NFE2L1 DENND4C CMIP
ZNF638 UBL3 PDIA6 AHNAK USP3 GRAMD2B PACSIN2 LUC7L3 RAD51B HSPA9 EPB41 TNRC6A MBOAT2 ERBB3 SPATA13 ARHGEF10L HELZ PHF3 GSE1 PLCB1 NCKAP5 PDIA4 GOLGB1 H1-0 CHD9

Decreased expression (100):
- VCL (vinculin)
- EPSTI1 (epithelial stromal interaction 1)
- STS (steroid sulfatase)
- CYP3A5 (cytochrome P450 family 3 subfamily A member 5)
- STAT1 (signal transducer and activator of transcription 1)
- ANXA2 (annexin A2)
- INTS6 (integrator complex subunit 6)
- LMO7 (LIM domain 7)
- RIGI (RNA sensor RIG-I)
- RNF213 (ring finger protein 213)
- GMDS (GDP-mannose 4,6-dehydratase)
- DNAJC15 (DnaJ heat shock protein family (Hsp40) member C15)
- AREG (amphiregulin)
- SP100 (SP100 nuclear body protein)
- EGR1 (early growth response 1)
- MX1 (MX dynamin like GTPase 1)
- MX2 (MX dynamin like GTPase 2)
- TJP1 (tight junction protein 1)
- EXT1 (exostosin glycosyltransferase 1)
- ERBIN (erbb2 interacting protein)
- ZSWIM6 (zinc finger SWIM-type containing 6)
- EZR (ezrin)
- HCN1 (hyperpolarization activated cyclic nucleotide gated potassium channel 1)
- PLSCR2 (phospholipid scramblase 2)
- LYZ (lysozyme)
- RAB7A (RAB7A, member RAS oncogene family)
- RSAD2 (radical S-adenosyl methionine domain containing 2)
- MACC1 (MET transcriptional regulator MACC1)
- MYO1E (myosin IE)
- NFAT5 (nuclear factor of activated T cells 5)
- VMP1 (vacuole membrane protein 1)
- PLSCR1 (phospholipid scramblase 1)
- IFIT3 (interferon induced protein with tetratricopeptide repeats 3)
- EFNB2 (ephrin B2)
- C6orf132 (chromosome 6 open reading frame 132)
- SMAD3 (SMAD family member 3)
- DDX60 (DExD/H-box helicase 60)
- TM4SF19 (transmembrane 4 L six family member 19)
- TM4SF1 (transmembrane 4 L six family member 1)
- NPSR1 (neuropeptide S receptor 1)
- TNFRSF21 (TNF receptor superfamily member 21)
- EIF2AK2 (eukaryotic translation initiation factor 2 alpha kinase 2)
- PKM (pyruvate kinase M1/2)
- LAMA4 (laminin subunit alpha 4)
- DDX60L (DExD/H-box 60 like)
- SLC12A2 (solute carrier family 12 member 2)
- CHST11 (carbohydrate sulfotransferase 11)
- PARP14 (poly(ADP-ribose) polymerase family member 14)
- EPS8 (EGFR pathway substrate 8, signaling adaptor)
- CATSPERB (catsper channel auxiliary subunit beta)
- CTNNA1 (catenin alpha 1)
- AKAP13 (A-kinase anchoring protein 13)
- PRKCA (protein kinase C alpha)
- LCN2 (lipocalin 2)
- TSHZ2 (teashirt zinc finger homeobox 2)
- FNDC3B (fibronectin type III domain containing 3B)
- IFIT2 (interferon induced protein with tetratricopeptide repeats 2)
- ARIH1 (ariadne RBR E3 ubiquitin protein ligase 1)
- YWHAZ (tyrosine 3-monooxygenase/tryptophan 5-monooxygenase activation protein zeta)
- TNS4 (tensin 4)
- MCTP1 (multiple C2 and transmembrane domain containing 1)
- OAS2 (2'-5'-oligoadenylate synthetase 2)
- SAMD9 (sterile alpha motif domain containing 9)
- UBAP2 (ubiquitin associated protein 2)
- IFIH1 (interferon induced with helicase C domain 1)
- ARHGAP26 (Rho GTPase activating protein 26)
- CTNNB1 (catenin beta 1)
- DIAPH1 (diaphanous related formin 1)
- NCEH1 (neutral cholesterol ester hydrolase 1)
- PTPN12 (protein tyrosine phosphatase non-receptor type 12)
- PMP22 (peripheral myelin protein 22)
- BCL2L1 (BCL2 like 1)
- POU2F2 (POU class 2 homeobox 2)
- PERP (p53 apoptosis effector related to PMP22)
- MCL1 (MCL1 apoptosis regulator, BCL2 family member)
- TSC22D1 (TSC22 domain family member 1)
- BAIAP2L1 (BAR/IMD domain containing adaptor protein 2 like 1)
- ASPH (aspartate beta-hydroxylase)
- HSP90AA1 (heat shock protein 90 alpha family class A member 1)
- STAT3 (signal transducer and activator of transcription 3)
- PLAUR (plasminogen activator, urokinase receptor)
- IFI6 (interferon alpha inducible protein 6)
- SETX (senataxin)
- ETV6 (ETS variant transcription factor 6)
- LIMA1 (LIM domain and actin binding 1)
- PDLIM5 (PDZ and LIM domain 5)
- LPP (LIM domain containing preferred translocation partner in lipoma)
- FBXO39 (F-box protein 39)
- SERPINB1 (serpin family B member 1)
- POTEF (POTE ankyrin domain family member F)
- PHLDA1 (pleckstrin homology like domain family A member 1)
- CEMIP (cell migration inducing hyaluronidase 1)
- LRRC8A (leucine rich repeat containing 8 VRAC subunit A)
- NABP1 (nucleic acid binding protein 1)
- PITPNC1 (phosphatidylinositol transfer protein cytoplasmic 1)
- LOC102724023 (glutamine amidotransferase class 1 domain containing 3B)
- NCOA7 (nuclear receptor coactivator 7)
- ABCA1 (ATP binding cassette subfamily A member 1)
- PARD3 (par-3 family cell polarity regulator)
- CCNL1 (cyclin L1)

Set: Cabozantinib (S-malate)_COLO 205
Cabozantinib (S-malate) perturbation in COLO 205 cell line (Tahoe Therapeutics)
